Set: Akt1 knockout mouse GSE39699 sample 1978
Species: Mus musculus
Database: Enrichr library Gene Perturbations from GEO
Study: GSE39699
Set type: genes differentially expressed after knockdown, knockout, mutation or overexpression of the named gene
Resource: http://www.ncbi.nlm.nih.gov/geo/

Up-regulated or higher (314):
1110035E04Rik, 1600002D24Rik, 1700011L22Rik, 1700019A02Rik, 1700020N01Rik, 1700067P10Rik, 1700092E16Rik, 1700110I01Rik, 1810009J06Rik, 1810065E05Rik, 2610027F03Rik, 2610206C17Rik, 2900056L01Rik, 2900064B16Rik, 4930432J09Rik, 4930448O17Rik, 4930458B22Rik, 4930562C15Rik, 4932407I05, 5031434C07Rik, 6330411D24Rik, 6330437I11Rik, 9430065F17Rik, 9530067L11Rik, 9530097N15Rik,
A630006J10Rik, A830019P07Rik, Aadac, AB041806, Abo, Acot5, Acoxl, Adam2, Adam25, Adamdec1, Adamts8, Adh4, Aicda, Allc, Alpk2, Amh, Amn, Anxa13, Apcs, Atp6v0d2, BC021785, BC065403, Bhlha9, C030005H24Rik, C2cd4c,
Ca6, Ccdc182, Ccl28, Cdh26, Ceacam20, Cend1, Cerox1, Cidea, Ckmt1, Cldn23, Cldn34b3, Cldn7, Clhc1, Cpa1, Cst5, Cstdc2, Ct55, Ctsq, Ctxn3, Cyb5r2, Cyp2b10, Cysrt1, D830013H23Rik, Defa20, Hrh2,
Dio2, Diras1, Dnajb3, E130006D01Rik, E230025N22Rik, Elfn2, Elovl3, Epha6, F2rl3, F7, Fat2, Fer1l4, Fgb, Fgg, Fmr1nb, Fndc8, Fndc9, Foxb1, Foxj1, Frmpd1, Fsd1, Garin3, Glis1, Glra3, Glt6d2,
Gm10308, Gm15787, Gm4922, Gm5084, Gm5512, Gm9821, Gpbar1, Gpr141, Gpr142, Gpr143, Grid2ip, Grik4, Gtsf1l, Gucy2f, Hapln4, Hdnr, Helt, Hesx1, Hmx3, HPVC-PS, Hrh3, Hsd11b2, Hsf2bp, Hspb7, Htr1d,
Igha, Ighg3, Ighv1-19, Igkv6-14, Igkv9-129, Iigp1c, Iqub, Izumo1r, Kbtbd13, Kcnj1, Kcnk1, Kcnmb3, Rbp2, Krt35, Krt84, Krt88, Krtap13-21, Krtap14, Krtap3-2, Krtap9-20, Krtdap, Lcn12, Ldoc1, Letm1, Lgi3,
Lipf, LOC102632231, LOC102637126, LOC102638209, Ltb4r2, Lyzl6, Magea3, Magel2, Mei1, Meig1, Mfsd2a, Mgarp, Mlc1, Mmp12, Mos, Mrgprb5, Mrgprh, Mroh4, Mug1, Mx1, Myf6, Nap1l2, Nlrp14, Nog, Npas4,
Nr4a3, Nxf3, Opn4, Or10aa1, Or10g9, Or10j7, Or10p1, Or10x4, Or11g7, Or12e13, Or13g1, Or1b1, Or1e26, Or1p1c, Or1q1, Or1x2, Or2a12, Or2a25, Or2a51, Or2a57, Or2ag12, Or2r11, Or2v1, Or2w25, Or2y1c,
Or2y3, Or3a1b, Or4a70, Or4c116, Or4c15, Or4d6, Or4f7, Or4g17, Or4p18, Or4p22, Or51d1, Or51g1, Or52ab7, Or52b2, Or52e19b, Or52h2, Or52p2, Or52x1, Or5an9, Or5b108, Or5h19, Or5p55, Or5t9, Or6a2, Or6c203,
Or6c5c, Or6c75, Or6z1, Or7a41, Or7e174, Or7g18, Or7g30, Or8b101, Or8g28, Or8k23, Or9g8, Otop1, Pepf, Pkp1, Pla2g2e, Pou5f1, Ppm1n, Ppp2r2c, Prap1, Prl8a8, Prss21, Prss39, Pspn, Ptchd4, Rasgef1c,
Ren1, Rhov, Rhox3a, Ribc2, Rnase1, Saa3, Sarm1, Sds, Scd3, Serpina1b, Serpina1c, Serpina1d, Serpinb9f, Sfrp5, Sgcg, Shank1, Sis, Slc15a2, Slc22a1, Slc23a4, Slc25a43, Slc45a2, Slc5a7, Slc6a20a, Slc7a14,
Slitrk3, Slurp1, Smim17, Sox5os3, Spaca3, Spdef, Sprr2f, Sptlc3, Srpk3, Sstr3, Sult2a6, Syce1, Syt5, Tac2, Tcl1b5, Tgm6, Tnfaip8l3, Tph2, Trim17, Tsga10ip, Ttc9b, Ube2ql1, Ubxn10, Ucp1, Vmn1r185,
Vmn1r41, Vmn1r80, Vmn2r42, Vmn2r59, Vsig8, Wasf3, Xkr5, Xkr6, Zfp365, Zfp786, Zfp941, Zg16, Zmynd12, Znrf4

Down-regulated or lower (286):
1700007J24Rik, 1700008O03Rik, 1700020N18Rik, 1700022F17Rik, 1700072F12Rik, 1700092C02Rik, 1700121L16Rik, 2310047N11Rik, 2610300M13Rik, 2700054A04Rik, 2810038L03Rik, 4733401D01Rik, 4930412F09Rik, 4930444F02Rik, 4930452A19Rik, 4930480K23Rik, 4930511A02Rik, 4930528J11Rik, 4930539N22Rik, 4930540E01Rik, 4930544G11Rik, 4930556L07Rik, 4930567K12Rik, 4930573C08Rik, 4930590J08Rik,
4931419H13Rik, 4933408J17Rik, 4933427E13Rik, 4933435E02Rik, 5430416B10Rik, 6820402A03Rik, 8430428J23Rik, 9030425P06Rik, 9330175M20Rik, 9430083B18Rik, 9430097D07Rik, 9530059O14Rik, A1300008O04Rik, A130012F09, A130074J08Rik, A330032P22Rik, A330041D05Rik, A430036H03Rik, A530088E08Rik, Aadat, Abra, Ccr10, Adam24, Adam7, Adra1b,
Airim, Akap4, Aknaos, Albfm1, Apobec2, Arl13a, Aste1, Astx6, Avpr2, Axin2, B430209F14Rik, BC068281, Bmp15, Btbd16, Btg1b, Btg4, C030014I23Rik, C9, Cacng5, Cd83, Cdk5r2, Cdrt4os1, Ceacam12, Ces2f, Chrm2,
Ciart, Cideb, Ckm, Ckmt2, Cldn22, Col10a1, Col24a1, Cox8c, Crisp4, Csnk2a2ip, Csrp3, Cts7, Ctsm, Cxcl10, Cyp2a5, Cyp2ab1, D430047D06Rik, D5Ertd615e, D630028G08Rik, D930030D11Rik, Defb20, Defb42, Deup1, Dgat2l6, Crp,
Dusp29, Edar, Esx1, Fads2b, Fbxw22, Fimp1, Fmo9, Gabra4, Garin5b, Glp1r, Gm10030, Gm10143, Gm12100, Gm1604a, Gm20559, Gm3230, Gm4262, Gm5114, Gm5347, Gm5766, Gm6994, Gm8579, Gm9758, Gm9806, Gngt1,
Gpr6, Gpx6, Gvin-ps6, H1f6, H2ab1, H2ap, Hacl1, Hdgfl1, Hpd, Igfbp2, Igh-VX24, Igk-V21, Igkv3-4, Itprid1, Jhy, Kcna4, Kcnb2, Kcnd1, Kcnma1, Krt85, Krtap13-20, Krtap19-3, Lclat1, LOC102632160, LOC102633271,
LOC102635575, LOC102637961, LOC102639102, LOC102640237, LOC552877, Lrguk, Mchr1, Meikin, Mettl4-ps1, Mgat4e, Mhrt, Mmp1a, Ms4a3, Myh2, Myh4, Myh7, Myo15a, Myo18b, Myo3a, Myom2, Myot, Nlrp1a, Nlrp5, Nmbr, Nr1i3,
Nr2f1os, Nrk, Nt5el, Nts, Oprd1, Oprk1, Or10g1b, Or11h4, Or1e31, Or1j4, Or2n1c, Or4a66, Or4a75, Or4c120, Or4n5, Or52a24, Or52b1, Or5ak22, Or5ak25, Or5an1, Or5j3, Or5p79, Or5w20, Or6c202, Or6c215,
Or7a35, Or7g25, Or8g17, Or8k1, Or8k33, Or9q2, Papolb, Pax4, Pdc, Per3, Pgam2, Pgbd1, Phtf1os, Pou3f2, Pramel39-ps, Proz, Prps1l1, Prr22, Prss58, Pvalb, Reg2, Reg4, Rhox5, Rimbp2, Rtn4rl2,
Rubcnl, Samd11, Semp2l1, Septin12, Serpini2, Sf3b5, Sft2d1, Slc24a4, Slc26a4, Slc44a5, Slc4a5, Slc7a2, Slco1c1, Sln, Smim5, Smok3b, Sorcs3, Spdl1, Speer1m, Sprr4, Stk32c, Stra6, Sult1c1, Svs4, Taf7l2,
Tas2r107, Tasl2, Tbpl2, Tbx3os2, Tcap, Tent5d, Tmco5a, Tmco5b, Tmem132cos, Tmem132d, Tmem52b, Tnfsf12, Tnnc2, Tnni2, Tnnt3, Tomm20l, Trim55, Trpc5, Tssk1, Ttll8, Ube2u, Ugt1a9, Uts2b, Vmn1r234, Vmn1r46,
Vmn1r65, Vmn1r76, Vta1, Wfdc6a, Wnt3a, Ythdc2, Zdhhc25, Zfp33b, Zfp36l3, Zfp819, Zic2
